Set: trichostatin A-1112
Species: Homo sapiens
Database: Harmonizome dataset CMAP Signatures of Differentially Expressed Genes for Small Molecules
Set type: small molecule perturbation
Association: gene-small molecule associations by differential expression of gene following small molecule perturbation
Measurement: gene expression by microarray

Increased expression (99):
ST3GAL5, RPS6KA5, MBNL2, HEY1, RAB29, EXT1, DNMT3B, TAOK3, NME7, AHNAK2, SIKE1, GEM, KIF5C, PPARD, EFNB3, SLC31A2, TUFT1, OPTN, IRF7, KLHDC10, CNNM4, BACE1, DNAJC6, RAB40B, ISG15,
RIMS3, SFXN3, WDR47, FA2H, EPHB3, BNIP3L, DNAJB4, SH3BGR, CSRP2, CBFA2T2, STX2, C14orf132, KLHL24, FYN, MLXIP, CHST12, GLRX, CALCOCO1, CCDC28A, MMD, ETHE1, SCML1, RIPK4, KDM4B, SWAP70,
PPM1E, WDR19, MOSPD2, STXBP1, FN1, GLS, TRIM2, RAB8B, MXI1, SREBF1, ARL4C, IFT25, DHRS2, CHKA, AKAP12, KIAA0513, EXTL2, RGL1, AAMDC, PKIA, CRISPLD2, WIPI1, TXNIP, TUBA4A, NPC1,
SERPINB9, VCL, CORO1A, STK17A, PRPH, MAPRE2, ELOVL4, LIMA1, MT2A, GCHFR, NEU1, BMAL1, SNN, HSPA2, SH3GL3, SAT1, DNAJC12, NEK1, SSBP2, ADD3, GTF2B, ALDOC, DEGS1, EAF2

Decreased expression (100):
ACKR3, ADNP, AMIGO2, AOPEP, AP5S1, ARAF, ATF1, B3GALNT1, BANP, BATF, BRINP3, CBFA2T3, CCND1, CDC50B, CDKN1B, COA7, COIL, CTCF, CTPS1, CUL1, CXCL12, CYREN, DENND4B, DKK1, DTWD1,
EGR3, ERBIN, ERF, FJX1, FOXA1, GABPB1, GATA3, GTF2I, GTF2IRD1, HIRIP3, INHBB, INPPL1, IRS1, IRX5, KEAP1, KMT5B, LANCL2, LMNB1, LRP8, LTBR, MCRS1, MEPCE, MEX3C, MSL1, MYC,
NCOA6, NETO2, NFKB1, NRIP1, NUAK1, NUP62, POGK, POLR3E, PPAN, PPRC1, PRR15L, PUS1, QRICH1, RASGRP1, RBM23, RBM39, RBM4B, RNF44, RPRD2, SCAF8, SMARCB1, SPIN1, SREK1, SRSF4, STC2,
TBL1XR1, TCERG1, TENT4A, TLCD3A, TOE1, TOR3A, TRIB3, TRIM16, TRIM8, TRPS1, TSEN2, TSKU, UBXN8, UNKL, USP21, VRK2, WDR6, XBP1, YAP1, ZBED5, ZC3H4, ZFHX3, ZHX2, ZIC1, ZZZ3
